Organism: Homo sapiens
Source: Enrichr library RummaGEO DrugPerturbations 2025
Set type: genes differentially expressed after treatment with a drug or compound
Resource: https://rummageo.com/

Up-regulated or higher (65):
ACSL5, ALOXE3, ANKRD44, ANXA5, ATAD2B, CATSPERQ, CD40, CEBPZ, CMTM6, DCHS2, DEK, DIP2B, DPP6, DRGX, EBAG9, EDEM3, ELOA, EML1, ERP44, GDNF, GLIPR2, HMGXB4, IL3RA, KARS1, KCNK5,
MASP1, MITF, MMP3, MOB1A, MRPL32, MTMR9, MYCBP2, PER2, PHACTR2, PKM, PLG, PSMB2, PSMC3, PSME3IP1, PTGES3, RAB5IF, RAP2C, RBBP6, RBP5, RCC2, RCHY1, RNF169, RPIA, RPS6KC1, RUNX1,
SELENOK, SLC22A4, SLC30A7, SMAD7, SPATA45, STARD7, STOM, TDRD6, TEX29, TKTL1, TRIB2, VSIG1, VTA1, ZNF207, ZNG1B

Down-regulated or lower (53):
- FAM161A (FAM161 centrosomal protein A)
- GPER1 (G protein-coupled estrogen receptor 1)
- RSPH1 (radial spoke head component 1)
- SAT2 (spermidine/spermine N1-acetyltransferase family member 2)
- SPATA32 (spermatogenesis associated 32)
- ABHD14B (abhydrolase domain containing 14B)
- OR2V2 (olfactory receptor family 2 subfamily V member 2)
- CRYL1 (crystallin lambda 1)
- A1BG (alpha-1-B glycoprotein)
- FAM219B (family with sequence similarity 219 member B)
- RORC (RAR related orphan receptor C)
- TNK1 (tyrosine kinase non receptor 1)
- DCC (DCC netrin 1 receptor)
- CLEC18C (C-type lectin domain family 18 member C)
- FN3K (fructosamine 3 kinase)
- NIPSNAP3B (nipsnap homolog 3B)
- SEC61A2 (SEC61 translocon subunit alpha 2)
- TRIM67 (tripartite motif containing 67)
- RBKS (ribokinase)
- PGBD5 (piggyBac transposable element derived 5)
- CRACD (capping protein inhibiting regulator of actin dynamics)
- SLITRK4 (SLIT and NTRK like family member 4)
- CNGB3 (cyclic nucleotide gated channel subunit beta 3)
- EPOR (erythropoietin receptor)
- SPNS3 (SPNS lysolipid transporter 3, sphingosine-1-phosphate (putative))
- HHLA1 (HHLA1 neighbor of OC90)
- TMPRSS11D (transmembrane serine protease 11D)
- SH3RF1 (SH3 domain containing ring finger 1)
- SLC22A13 (solute carrier family 22 member 13)
- PCDHGA7 (protocadherin gamma subfamily A, 7)
- LRATD2 (LRAT domain containing 2)
- PLCG1 (phospholipase C gamma 1)
- CNFN (cornifelin)
- SLC35B2 (solute carrier family 35 member B2)
- DCDC2B (doublecortin domain containing 2B)
- PRR15 (proline rich 15)
- AIG1 (androgen induced 1)
- SLC17A7 (solute carrier family 17 member 7)
- ASIC3 (acid sensing ion channel subunit 3)
- OBSL1 (obscurin like cytoskeletal adaptor 1)
- LYRM9 (LYR motif containing 9)
- SAMD5 (sterile alpha motif domain containing 5)
- NOTO (notochord homeobox)
- BBOF1 (basal body orientation factor 1)
- MTARC2 (mitochondrial amidoxime reducing component 2)
- ADGRA3 (adhesion G protein-coupled receptor A3)
- CATSPERT (catsper channel auxiliary subunit tau)
- NIPAL2 (NIPA like domain containing 2)
- SHMT1 (serine hydroxymethyltransferase 1)
- NALCN (sodium leak channel, non-selective)
- GRIK5 (glutamate ionotropic receptor kainate type subunit 5)
- RYR1 (ryanodine receptor 1)
- ALS2CL (ALS2 C-terminal like)

Gene set: GSE210476 11 V 3 RUTAECARPINE HUMAN
Study: GSE210476
